CPC019 VCAP 24H-BRD-K00007652-10.0
Homo sapiens, Enrichr library LINCS L1000 Chem Pert

Set type: genes differentially expressed after treatment with a drug or compound
Resource: https://clue.io/

Up-regulated or higher (91):
- KDR (kinase insert domain receptor)
- ADCYAP1 (adenylate cyclase activating polypeptide 1)
- GPR25 (G protein-coupled receptor 25)
- CHIC2 (cysteine rich hydrophobic domain 2)
- EDEM2 (ER degradation enhancing alpha-mannosidase like protein 2)
- APOE (apolipoprotein E)
- DENR (density regulated re-initiation and release factor)
- AKAP13 (A-kinase anchoring protein 13)
- ALPG (alkaline phosphatase, germ cell)
- RNASEH2A (ribonuclease H2 subunit A)
- RASGRP2 (RAS guanyl releasing protein 2)
- HLA-DRA (major histocompatibility complex, class II, DR alpha)
- APIP (APAF1 interacting protein)
- CTTN (cortactin)
- ERG (ETS transcription factor ERG)
- RASGRF1 (Ras protein specific guanine nucleotide releasing factor 1)
- EPCAM (epithelial cell adhesion molecule)
- NOL3 (nucleolar protein 3)
- CFH (complement factor H)
- PIN1P1 (peptidylprolyl cis/trans isomerase, NIMA-interacting 1 pseudogene 1)
- PPP1R14D (protein phosphatase 1 regulatory inhibitor subunit 14D)
- DAXX (death domain associated protein)
- RIMS2 (regulating synaptic membrane exocytosis 2)
- GPRASP3 (G protein-coupled receptor associated sorting protein family member 3)
- CSNK2A1 (casein kinase 2 alpha 1)
- EIF4E (eukaryotic translation initiation factor 4E)
- DNAH6 (dynein axonemal heavy chain 6)
- HGF (hepatocyte growth factor)
- CALHM2 (calcium homeostasis modulator family member 2)
- APMAP (adipocyte plasma membrane associated protein)
- ATP5MJ (ATP synthase membrane subunit j)
- TFDP1 (transcription factor Dp-1)
- GOLGA1 (golgin A1)
- ABCF2 (ATP binding cassette subfamily F member 2)
- TTC23 (tetratricopeptide repeat domain 23)
- SLC29A1 (solute carrier family 29 member 1 (Augustine blood group))
- LINC00574 (long independently transcribed non-coding RNA 574)
- CDKN2D (cyclin dependent kinase inhibitor 2D)
- MAGEB2 (MAGE family member B2)
- CDK1 (cyclin dependent kinase 1)
- CCDC144A (coiled-coil domain containing 144A)
- DACT1 (dishevelled binding antagonist of beta catenin 1)
- FAM50A (family with sequence similarity 50 member A)
- SRC (SRC proto-oncogene, non-receptor tyrosine kinase)
- TMEM230 (transmembrane protein 230)
- SPAG7 (sperm associated antigen 7)
- PLSCR2 (phospholipid scramblase 2)
- CAPRIN1 (cell cycle associated protein 1)
- SPINK2 (serine peptidase inhibitor Kazal type 2)
- SSTR3 (somatostatin receptor 3)
- ATAD2 (ATPase family AAA domain containing 2)
- IGHM (immunoglobulin heavy constant mu)
- OXCT1 (3-oxoacid CoA-transferase 1)
- SOD2 (superoxide dismutase 2)
- SLC22A1 (solute carrier family 22 member 1)
- PLS1 (plastin 1)
- IQGAP1 (IQ motif containing GTPase activating protein 1)
- CUL5 (cullin 5)
- CIB2 (calcium and integrin binding family member 2)
- PLXNA1 (plexin A1)
- SLC30A10 (solute carrier family 30 member 10)
- STX1A (syntaxin 1A)
- ATXN2L (ataxin 2 like)
- CLEC4A (C-type lectin domain family 4 member A)
- AKT1 (AKT serine/threonine kinase 1)
- SIKE1 (suppressor of IKBKE 1)
- SLC25A13 (solute carrier family 25 member 13)
- GPER1 (G protein-coupled estrogen receptor 1)
- ASPN (asporin)
- ENPP1 (ectonucleotide pyrophosphatase/phosphodiesterase 1)
- NALF2 (NALCN channel auxiliary factor 2)
- GBE1 (1,4-alpha-glucan branching enzyme 1)
- CACNA1I (calcium voltage-gated channel subunit alpha1 I)
- GRK3 (G protein-coupled receptor kinase 3)
- CLN8 (CLN8 transmembrane ER and ERGIC protein)
- HSD17B11 (hydroxysteroid 17-beta dehydrogenase 11)
- PPIL2 (peptidylprolyl isomerase like 2)
- CAPN1 (calpain 1)
- ADAR (adenosine deaminase RNA specific)
- CDC14B (cell division cycle 14B)
- EDA2R (ectodysplasin A2 receptor)
- SRCAP (Snf2 related CREBBP activator protein)
- HEY1 (hes related family bHLH transcription factor with YRPW motif 1)
- PLXDC1 (plexin domain containing 1)
- RPL18 (ribosomal protein L18)
- IL1R2 (interleukin 1 receptor type 2)
- CACNG5 (calcium voltage-gated channel auxiliary subunit gamma 5)
- AP3S2 (adaptor related protein complex 3 subunit sigma 2)
- CACNG4 (calcium voltage-gated channel auxiliary subunit gamma 4)
- NQO2 (N-ribosyldihydronicotinamide:quinone dehydrogenase 2)
- DPM2 (dolichyl-phosphate mannosyltransferase subunit 2, regulatory)

Down-regulated or lower (45):
ABCA1 ADGRE3 AGER ANAPC5 ANK1 APOOL ARHGAP15 ARL6IP1 ATXN10 C6orf62 CABIN1 CASP3 CDK1 CNOT4 CPOX CYP1A1 DCAF7 DPP6 EED EFHD1 FER1L4 FKBP4 FTCD FZD7 GRK4
HAND2 HLA-DRA HRH3 KRT18 MAGI1 MBNL2 MOG NHLRC2 NT5C OR10J1 P2RY13 PCLAF RFX5 SESN1 SMNDC1 TGFBR2 TOX4 UBE3B UBE3C ZNF10
